Organism: Homo sapiens
Source: Enrichr library LINCS L1000 Chem Pert
Set type: genes differentially expressed after treatment with a drug or compound
Resource: https://clue.io/

Up-regulated or higher (7):
- TMEM8B (transmembrane protein 8B)
- RNF19A (ring finger protein 19A, RBR E3 ubiquitin protein ligase)
- LOXL2 (lysyl oxidase like 2)
- DOCK6 (dedicator of cytokinesis 6)
- EDEM3 (ER degradation enhancing alpha-mannosidase like protein 3)
- NQO2 (N-ribosyldihydronicotinamide:quinone dehydrogenase 2)
- HBB (hemoglobin subunit beta)

Down-regulated or lower (15):
ADAMTS7, AOX1, BAD, BCKDHB, BTN3A1, CCL5, FZD1, GRK3, GZMH, NHLRC2, OXCT1, PSME2, SMNDC1, TGFBR2, ZNF821

Set: CPC005 VCAP 24H-progesterone-10.0
